Econazole_LS 180
Homo sapiens, Harmonizome dataset Tahoe Therapeutics Tahoe 100M Perturbation Atlas

Econazole perturbation in LS 180 cell line (Tahoe Therapeutics)

Set type: drug perturbation
Association: gene-drug perturbation associations by differential expression of gene following drug perturbation
Measurement: gene expression by RNA-seq

Increased expression (100):
FLNB, MXI1, EREG, ERRFI1, RAB1A, PLAUR, NUP58, NDRG1, TM9SF2, FAM13A, PNISR, KDM3A, PRRC2C, P4HA1, KIF5B, CTNNB1, SCD, ZMYM2, APP, LSM14A, RPS4X, MDM2, SERINC1, ZFC3H1, RPS2,
TMSB4X, TMED2, WAC, RBPJ, DNM2, RPS3, DDIT4, TNFRSF10B, UBAP2L, PUM2, EIF3A, ZNF292, MINK1, EIF1, AREG, RAB6A, GPRC5A, MARCHF6, BHLHE40, RLF, KDM4B, YME1L1, PPP2R2A, WDR45B, SPAG9,
ITGB4, ARFGEF2, SEMA3B, HIF1A, NACA, HSPA8, CALR, PAPOLA, ANLN, TOB1, ARGLU1, MORF4L2, SEMA4B, KDM6A, KCMF1, RPS12, PSTPIP2, SESN2, ESRP1, ELP2, FDXR, PLOD2, ZFAND3, LRRC1, CCNY,
STAT3, RBM39, NCKAP1, AFDN, UBA6, PICALM, GBE1, CCDC186, SRP14, TNFRSF10D, ADAM17, YWHAG, FBXO42, PAIP2, RSRP1, KCNK1, FXR1, EFNA1, SLC25A36, RAP1B, EWSR1, RPS3A, UBR4, SEC22A, TLK2

Decreased expression (100):
- GAPDH (glyceraldehyde-3-phosphate dehydrogenase)
- HSP90B1 (heat shock protein 90 beta family member 1)
- SLC12A2 (solute carrier family 12 member 2)
- GMDS (GDP-mannose 4,6-dehydratase)
- FAT1 (FAT atypical cadherin 1)
- HSP90AA1 (heat shock protein 90 alpha family class A member 1)
- CEMIP (cell migration inducing hyaluronidase 1)
- PTMA (prothymosin alpha)
- PHLDA1 (pleckstrin homology like domain family A member 1)
- FTH1 (ferritin heavy chain 1)
- ITGA6 (integrin subunit alpha 6)
- TMSB10 (thymosin beta 10)
- CD55 (CD55 molecule (Cromer blood group))
- NALF1 (NALCN channel auxiliary factor 1)
- LOC112694756 (uncharaterized LOC112694756)
- ALCAM (activated leukocyte cell adhesion molecule)
- LOC102724023 (glutamine amidotransferase class 1 domain containing 3B)
- RPL35A (ribosomal protein L35a)
- RPS6 (ribosomal protein S6)
- HSPA5 (heat shock protein family A (Hsp70) member 5)
- CADPS (calcium dependent secretion activator)
- MUC6 (mucin 6, oligomeric mucus/gel-forming (gene/pseudogene))
- PTPRK (protein tyrosine phosphatase receptor type K)
- ACTG1 (actin gamma 1)
- POTEF (POTE ankyrin domain family member F)
- PDIA3 (protein disulfide isomerase family A member 3)
- MUC5AC (mucin 5AC, oligomeric mucus/gel-forming)
- RPLP0 (ribosomal protein lateral stalk subunit P0)
- LMO7 (LIM domain 7)
- ASPH (aspartate beta-hydroxylase)
- ANXA2 (annexin A2)
- EXT1 (exostosin glycosyltransferase 1)
- GRIN2B (glutamate ionotropic receptor NMDA type subunit 2B)
- H1-0 (H1.0 linker histone)
- S100A6 (S100 calcium binding protein A6)
- SAMD5 (sterile alpha motif domain containing 5)
- NPSR1 (neuropeptide S receptor 1)
- BCAT1 (branched chain amino acid transaminase 1)
- SLC38A2 (solute carrier family 38 member 2)
- TRIM2 (tripartite motif containing 2)
- TNS4 (tensin 4)
- FOS (Fos proto-oncogene, AP-1 transcription factor subunit)
- HMGA1 (high mobility group AT-hook 1)
- AGAP1 (ArfGAP with GTPase domain, ankyrin repeat and PH domain 1)
- LRBA (LPS responsive beige-like anchor protein)
- GREB1L (GREB1 like retinoic acid receptor coactivator)
- FHIT (fragile histidine triad diadenosine triphosphatase)
- ATP1B1 (ATPase Na+/K+ transporting subunit beta 1)
- MED13 (mediator complex subunit 13)
- PERP (p53 apoptosis effector related to PMP22)
- GPHN (gephyrin)
- PIGR (polymeric immunoglobulin receptor)
- AHNAK (AHNAK nucleoprotein)
- HSPD1 (heat shock protein family D (Hsp60) member 1)
- CD44 (CD44 molecule (IN blood group))
- NRXN3 (neurexin 3)
- ARHGAP32 (Rho GTPase activating protein 32)
- ITPR2 (inositol 1,4,5-trisphosphate receptor type 2)
- ATXN1 (ataxin 1)
- PARD3B (par-3 family cell polarity regulator beta)
- SLC7A11 (solute carrier family 7 member 11)
- ACTN4 (actinin alpha 4)
- CEACAM5 (CEA cell adhesion molecule 5)
- KRT8 (keratin 8)
- PTEN (phosphatase and tensin homolog)
- RAB10 (RAB10, member RAS oncogene family)
- AGR2 (anterior gradient 2, protein disulphide isomerase family member)
- LGR4 (leucine rich repeat containing G protein-coupled receptor 4)
- POF1B (POF1B actin binding protein)
- SH3D19 (SH3 domain containing 19)
- EHBP1 (EH domain binding protein 1)
- MUC13 (mucin 13, cell surface associated)
- PARD3 (par-3 family cell polarity regulator)
- SRRM2 (serine/arginine repetitive matrix 2)
- GOLGB1 (golgin B1)
- CCND1 (cyclin D1)
- ROCK2 (Rho associated coiled-coil containing protein kinase 2)
- PFN1 (profilin 1)
- PPP3CA (protein phosphatase 3 catalytic subunit alpha)
- MYO1E (myosin IE)
- ATP2B1 (ATPase plasma membrane Ca2+ transporting 1)
- CDC42BPA (CDC42 binding protein kinase alpha)
- RPL19 (ribosomal protein L19)
- PIP5K1B (phosphatidylinositol-4-phosphate 5-kinase type 1 beta)
- PTBP3 (polypyrimidine tract binding protein 3)
- ANKRD17 (ankyrin repeat domain 17)
- NEBL (nebulette)
- NFIA (nuclear factor I A)
- PKM (pyruvate kinase M1/2)
- HNRNPA1 (heterogeneous nuclear ribonucleoprotein A1)
- RPLP1 (ribosomal protein lateral stalk subunit P1)
- ARHGAP26 (Rho GTPase activating protein 26)
- MUC17 (mucin 17, cell surface associated)
- PRG2 (proteoglycan 2, pro eosinophil major basic protein)
- CALB1 (calbindin 1)
- CDK6 (cyclin dependent kinase 6)
- FTL (ferritin light chain)
- SMYD3 (SET and MYND domain containing 3)
- PSD3 (pleckstrin and Sec7 domain containing 3)
- YWHAZ (tyrosine 3-monooxygenase/tryptophan 5-monooxygenase activation protein zeta)
